Organism: Homo sapiens
Source: Enrichr library LINCS L1000 Chem Pert
Set type: genes differentially expressed after treatment with a drug or compound
Resource: https://clue.io/

Up-regulated or higher (11):
BBS4, ZNF84, CAPZA2, ZRSR2, ZNHIT1, ZNRF4, DNAI2, ZNF839, CCNF, LHCGR, PTMA

Down-regulated or lower (5):
TIMM9 ADAMTS7 HSPH1 CALU GINS3

Gene list: CPC006 A375 6H-calpeptin-10.0
